# Expression In Ctip2 Null Vs WT Mouse Striatum GSE9330

Organism: Mus musculus
Source: Enrichr library HDSigDB Mouse 2021
Set type: gene signatures collected for Huntington's disease research
Resource: https://www.hdinhd.org/

Genes (1411):
Rgs12 Zbtb44 Pcdha6 Rxrg Nebl Rere Lman1 Rsrc2 Ebi3 Cpeb2 Gart Rcn1 Map2 Tut4 Traf3 Areg Cntfr Atad1 Lin7c Asrgl1 Pcdhac2 Rnasel Ttc14 Ahcyl1 Rgs6
Rfxap Tacr3 Lpl Tgfbr1 Acaca Syt9 Prag1 Trim3 Tspan9 Sulf2 Elf2 Dlk1 Stard10 Bnip2 Syt1 Rimbp2 Pdcl Mideas Pcdha9 Asb2 Meig1 Grhpr Pycr2 Nrp1 Nmnat2
Gtf2ird2 Tcaf1 Dcaf12 Slc16a4 Mtss1 Impa2 Tnip1 Rdh10 Sin3b Proser2 Sox4 Napb Nap1l5 Dlx2 Camk1 Igf1r Ubqln2 Cmip Rab10 Cisd2 Efnb2 Sap30 Fhit Psd Sesn3
Gng13 Grm1 Pnisr Pcdha10 Smarcc2 Il6st Ccdc88a Vps13d Nt5e Dzip3 Mrps16 Abtb2 Klf11 Tspoap1 Zc2hc1a Top2b Mpped2 Stx6 Marcksl1 Amn1 Cdkn1a Ppp2r3a Mtcl3 Rps6ka6 Adarb2
Vbp1 Pspc1 Snhg11 Gpr153 Strbp Sfpq Rgs8 Sephs2 Chl1 Vegfc Ammecr1l Fbxo32 Plekhg2 Mgst1 Fam20a Grip1 Cxxc4 Zfpm1 Lrrn1 Gas6 Zmat4 Nrgn Prepl Celf4 Tmem45a
Nsmce1 Prkca Fhod3 Txnip Crkl Asb11 Dlk2 Septin9 Fubp1 Uspl1 Nova1 Ppm1h Slc4a10 Macf1 Trio Glrx Ppm1e Th Zmym6 Peg3 Baiap2 Akap12 Maf Marchf8 Nudt8
Mfap3l Akap7 Tial1 Ccdc91 Ube2v2 Retreg1 Tmem158 Smarca2 Hnrnpul2 Dner Dnm3 Marchf1 Spon1 Ctxn2 Tle1 Olfm1 Rev3l Prnp Gdap1l1 Camta1 Pink1 Ccdc47 Ppp1r26 Zfhx4 Srp9
Sat1 Scaper Map3k5 Hnrnpc Tarbp2 Srrm3 Bach2 Ogt Elavl4 Polr1e Bnip5 Nnat Rufy3 Prmt2 Rnf38 Trub2 Tuft1 Coxfa4 Scarb2 Mical1 Fndc9 Zcchc12 Rad18 Psmb10 B2m
Rtn4rl1 Tenm2 Reep1 Spata13 Spred2 Taok1 Yy1 Kif5c Cdh13 Mettl22 Patj Snx8 Gne Samd12 Parva Tub Pin1rt1 Prmt8 Card19 Ankrd11 Rad21 Igfbp4 Mecp2 Htr7 Mrps7
Tgm2 Mrps25 Pds5b Cxcl14 Dnajb6 Nectin3 Mok Sez6 Grm3 Jak2 Id4 Chst1 Pdzrn4 Fgf14 Plcb4 Heca Setx Neto1 Rasl11b Dmkn Cdkn1b Ntm Astn1 Msi2 Tsga10
Gas1 Nek3 Pkia Srpk1 Sh3pxd2b Hs2st1 Hnrnph1 Katnal1 Gas7 Lamp2 Tmcc3 Calb2 Pde10a Plcd3 Klf9 Map4k1 Mzt1 Dzip1 Pip4k2a Ndufb10 Hsdl2 Cited2 Cux2 Ptdss2 Adar
Rit2 Ccdc88c Apbb2 Pacrg Gpatch8 Resp18 Snapin Smap1 Tsc22d2 Aldh18a1 Rasgrp1 Amotl2 Zswim6 Pdik1l Rbms1 Pld6 Borcs7 Rab6b Sox6 Trim24 Tug1 Crot Rmdn1 Eps15 Gria1
Map3k1 Klhl32 Grk3 Itgb8 Tmem121 Mast1 Pde5a Oxr1 Lztfl1 Krt39 Cdh4 Rgmb Adora2a Adcy2 Ift38 Stk38l Tox2 Slc24a3 Gng2 Cggbp1 Ankrd44 Chic2 Glul Cdh10 Usp14
Zdbf2 Frmd4b Casd1 Uba5 Pank1 Chaf1b Zbtb20 Gmpr Cadps Ptp4a2 Fam199x Lasp1 Tti2 Lemd1 Arpin Kcnd3 Actn2 Gfpt1 Hpcal1 Inpp1 Prrc1 Minar2 Oard1 Polr2a Cox7c
Marchf6 Ktn1 Gpm6a Amz1 Mdga2 Znrf1 Rsph9 Hap1 Six3 Mn1 Tmem231 Ddah1 Luc7l3 Siva1 Grem2 Prokr2 Tmeff2 Nhsl2 Ythdf3 Mapk8 Lgi2 Ncmap Dbndd2 Plagl1 Bag2
Sh3rf3 Gosr1 Vwc2l Polr3b Brwd1 Ypel2 Ccdc177 Senp6 Tomm22 Arid1b Chd8 Zfand6 Eif4g3 Slc35f1 Pcdh15 Ppp2r5c Crlf1 Paip1 Matr3 Atp2a2 Tead1 Fmr1 Bcl2l11 Hmgcs1 Ndufb9
Opa1 Hnrnpu Kcna5 Galm Etnk2 Micall1 Gas5 Chn2 Cacfd1 Thsd7b Bloc1s2 Ubap2l Fstl1 Cd302 Lrfn2 Efnb3 Psmc3ip Cap1 Hspe1-rs1 Calm1 Urod Srsf10 Sergef Negr1 Fbxo22
Atp11b Socs5 Cadps2 Wnt2 Tbccd1 Nfasc L2hgdh Ssbp3 Gpr6 Map6 Tshz1 Fam168a Zfand3 Pcdha3 Rimklb Map4 Pcdha4b S100a10 Itih3 Rnf115 Slc9a7 Fat4 Atf5 Bicd2 Zswim7
Smarca1 Cyb5b Ift81 Irs1 Tbc1d2b Gnai2 Dusp14 Lamtor5 Rhou Rusf1 Asb4 Gnb4 Rbm26 Elavl2 Csdc2 Dubr Ildr2 Bnc2 Cep120 Nubp2 Slc12a5 Kansl1 Epha3 Etnk1 St6gal2
Sema3c Meg3 Hexb Ak5 Rhob Hipk2 Pcdha5 Klhl15 Pcdha7 Rab36 Grik3 Pkig Trim9 Cpne8 Cntnap2 Igfbp5 Grb7 Dcx Alg2 Lefty2 Pik3r3 Sinhcaf Rcan2 Dipk2a Psmd1
Rprml Bcl7c Thoc7 Cpne5 Epb41l5 Kcna4 Kcnc2 Rbm25 Gabrg2 Pla2g6 Flrt1 Vcan Ddx17 Pde4dip Purg St7 Slc6a1 Arl6ip1 Cntln Tubb4a Dennd1b Srrm2 Tnfaip8 Exoc6 Klf12
Safb2 Bicral Tlk2 Tspan13 Hebp1 Adam10 Oxnad1 Tsen54 Ppp1r1b Chd5 Gad2 Ccnd1 Phyh Snap91 Myt1l Gabra1 Arrdc4 Mapk1ip1l Grin3a Gfra2 Nxt2 Cops9 Ylpm1 Apba3 Abi2
Tex2 Asns Galnt18 Epb41 Dpysl3 St7l Ssh1 Disp2 Gpx1 Nrxn3 Slc32a1 Vstm2a Nabp1 Ak3 Kif21a Baz1b Pgap1 Zmym4 Crabp1 Gng5 Phyhipl Socs3 Map1s Ywhah Prrg3
Ppp1cb Gigyf2 Tuba1b Dhdh Ccdc50 Dst Cd164 Dcc Ubox5 Arhgef7 Hectd1 Ctbp2 Elavl3 Wdr6 Nkain2 Gabra2 Tmem35b Macroh2a2 Ralyl Ezr Sgms1 Tmem19 Tnrc6b N4bp2 Pou2f1
Mgat5 Sulf1 Rc3h2 Sertm1 Serpini1 Ppp2r2c Ptk2b Cbln4 Nell1 Zmiz1 Lratd2 Klhdc2 Ugcg Cnn2 Lypd6 Slc38a1 Sp1 Hk1 Pinx1 Brinp3 Dusp3 Lgr4 Myh8 Slc25a29 Cmas
Lnx1 Tmem268 Trim41 Serinc1 Racgap1 Armc8 Rap1b Pcdha2 Chmp2b Msrb1 Atrx Pank4 Gnpda1 Rprm Ldoc1 Tspan31 Ints6 Tiparp Plat Rsrp1 Tox Cbx1 Pdgfc Pafah1b1 Lonrf3
Cep170 Lrrc73 Ctdsp2 Lhx9 Hivep1 Zmynd11 Scn3b Gpat3 Prr13 Ehd3 Slbp Xiap Hectd2 Sfrp1 Txnrd1 Dancr Med9 Camkv Cemip2 G2e3 Opcml Tmem65 Hint2 Cep41 Cbfa2t3
Iapp Dnajc6 Serbp1 Fhdc1 Frem2 Csrnp3 Lpgat1 Ndrg1 Tcf4 Slc18a2 Pik3ca Tnpo1 Septin3 Gstm2 Itga6 Clcn3 Cd44 Plekhh1 Chst11 Grm4 Cpsf6 Snhg6 Rbm43 Pias3 Pi4k2b
Ets1 Tspan6 Lancl3 Tm9sf3 Prom1 Map7d2 Eno3 Nip7 Tmed7 Lcmt2 Slc39a10 Slc36a4 Zcchc3 Dck Pomgnt1 Prkaa2 P4htm Cryzl1 Inf2 Ccdc107 Sec61a2 Itpka Ngef Mmp17 Rbm8a2
Shisa9 Srm Cat Upf3b Satb1 Bnip3 Wdfy2 Gusb Syt10 Diaph2 Cacng4 Dcaf7 Rims1 Shroom2 Nipsnap3b Amn Dnph1 Pbx3 Rsu1 Camkmt Appl1 Acsl4 Ccdc85a Kif13a Tmem242
Sult2b1 Cdc25c Otud1 Ago4 Lypla1 Ctr9 Zcchc14 Rpl37a Nav1 Rgs3 Ppp1r14a Marchf7 Ivns1abp Abca1 Phlda1 Epb41l3 Epha7 Syn3 Npas2 Syndig1l Mtpap Elavl1 Dnajc15 Klhdc4 Fam193a
Gabrg3 Stox2 Appl2 Ulk2 Wdr26 Dlx1 Tomm7 Spef1 P2rx2 Rbfox1 Gsk3b Fabp3 Klf6 Rcn2 Shisal1 Igdcc4 Nrros Mycbp2 Spock2 Mir100hg Casq2 Dctd Dclre1a Xkr4 Lrrtm3
Kndc1 Cx3cr1 Nudt19 Zyg11b Alcam St6gal1 Ebf1 Pcdh17 Gabra3 B3gnt5 Kcnip3 Hnrnpd Cxadr Smc4 Myo5b Pantr1 Casp3 Tmem269 Pdp1 Rasgrp2 Atn1 Hnrnpr C1qtnf12 Cbfb Hs3st5
Pde4b Wdr7 Slc25a27 Rab18 Mark1 Gfra1 Bcl11a Pik3r1 Cfap20dc Oma1 Phtf2 Epm2aip1 Mfsd6 Hspa1b Filip1 Vamp4 Fam110d Entpd3 B3gnt2 Gnaq Gprasp1 Thy1 Shb Arhgdib Asxl3
Adamts2 Manba Dlg5 Tshz2 Rasal1 Nefl Syncrip Armcx4 Smad1 Nxph1 Ddc Stk3 Ubash3b Rasal2 Cds2 Mcm7 Rpp25 Me1 Atp6v1a Cul3 Smad3 Khdrbs2 Rida Angpt1 Cuedc1
Smad2 Lama2 Tmem107 Phip Hmgcll1 Sox12 Cracd Avpi1 Mafb Col4a4 Sh3bp4 Kcnc4 Nenf Nrsn2 Rabgap1l Cald1 Lig1 Ahi1 Itgal Plxnc1 Arhgef12 Tpm4 Spindoc Nrtn Ss18
Abhd14a Habp4 Cracdl Nts Tmem130 Scn3a Abcg4 Dera Decr2 Tgfa Tulp4 Malat1 Coprs Acot1 Dscam Nsmce4a Clstn2 Hdac11 Vstm2b Egr3 Rab31 Eef2k Wsb1 Smug1 Hibch
Adcy1 Mid1ip1 Zbtb46 Lrrfip2 Spire1 Nelfb Zfyve28 Taf5l Bicd1 Pcdh8 Med13 Tesc Hrh1 Plxna1 Acad9 Pten Ppm1b Tmem230 Mcub Atg2b Sorbs1 Fam117b Bcl11b Tmtc4 Usp29
Kctd15 Sptssa Mtcp1 Wdfy1 Tmem108 Schip1 Lancl2 Igsf21 Clmp Ctps2 Nt5dc2 Tor2a Dmxl2 Evi5 G3bp2 Fgf12 Tceal1 Slc25a36 Pls3 Prokr1 Cox8a Capza1 Prr36 Luc7l Acrbp
Tmem74 Prkar2a As3mt Eya1 Slc5a3 Prkg1 Scg2 Gspt2 Cadm1 Rbp1 Rab2b B3galt1 Sgip1 Col11a1 Arl4a Ids Rnf2 Runx1t1 Clu Dtx4 Pcdhgc4 Nrcam Samd10 Ogfod3 Selenom
Scn2a Pnoc Npepl1 Sox11 Tsc22d1 Cdkn2d Stmn4 Tnr Ankrd63 Glb1 Prdm2 Gda Larp1 Immp2l Selenbp1 Gnai1 Arc Shmt1 Ndufb4 Nans Ube2h Camk1d Ywhaq Ppp1r12a Hddc2
Synm Stk26 Spint2 Rapgef3 Zfand5 Actr3b Col9a3 Ube2b Nsd3 Fam169a Ehbp1 Dbn1 Fbxo3 Irf2bpl Thbs3 Arpp21 Nefm Snx16 Hnrnpa3 Wdr73 Nedd4l Tmod2 Fam32a Cnot6 Khdrbs3
Cstf2 Pcm1 Slc1a2 Frmd6 Zfp3 Zscan2 Rin1 Gabrd Lurap1 Sorcs3 Sgce Foxp2 Eif1ax Reep5 Baz2b Nkain4 Ssbp2 Bmper Vezt Chgb Ccdc6 Nkap Fbxo17 Gprin1 Magi1
Luc7l2 Zyx Osbpl3 Pknox2 Rnf152 Chchd10 Plxna3 Vat1l Rasgrf1 Dhrs7b Tmem179 Dclk3 Ttc33 Acbd4 Nt5dc3 Mxi1 Rgs7bp Celf2 Cbx5 Hspa1a Ro60 Cacng2 Ssx2ip Pcdhac1 Kdm2b
Pcdha8 Atox1 Hip1 Zfhx3 Etv1 Synpr Ttll11 Dgat2 Dph3 Plk2 Dhrs1 Sez6l Strip2 Tnfrsf21 Cdh8 Insyn2b Mxd3 B3gat1 Zup1 Rnf11 Hip1r Tab1 Rcbtb2 Zbtb10 Dact1
Smpdl3b Best2 Ptpro Eef1d Kcnip2 Fam13b Hecw1 Slitrk4 Cbll1 Pknox1 Dusp4 Sox2 Ddx6 Hook1 Mlf1 Gdap1 Robo1 Pus1 Rab6a Ephb2 Chrm1 Hmgb3 Ptprs C1qa Ccnjl
Dbp Mtpn Tspan5 Kcnq2 Xpr1 Galt Mbnl2 Trim37 Polb Abhd5 Aff2 Tuba4a Tmx4 Dlc1 Dclk1 Sspn Pcp4l1 Cdk2ap1rt Pars2 Tsn Rab4b Kdm1b Copa Epha5 Ddx54
Dcp2 Shd Cacna1b Magel2 Reln Uba6 Grn Emid1 Atg16l1 Nalcn Lin7b Olfm3 Syt13 Pcdha1 Rabgap1 Sh2d5 Cntn2 Rab3c Septin11 Ttc3 Pum1 Fmnl2 Klhdc10 Thap7 Lpp
Cacna2d2 Dync1i1 Ank2 Plin2 Kcna1 Dnmt1 Nexn Ank3 Hdgfl3 Rab22a Gng7 Pabpn1 Gprasp2 Mllt3 Shisa4 Ptchd4 Cdk14 Chd6 Ankrd29 Prpf4b Gad1 Gnao1 Tmeff1 Lonrf2 Pnpla8
Wdfy3 Cd83 Gmps Ctsl Gphn Lrrc27 Nudt6 Bnip3l Nlgn2 Endod1 Ddias Insyn2a Cenpp Rif1 Myef2l Ptprg Plcxd3 Pgm2l1 Nrg3 Dab1 Lrch3 Hnrnpa2b1 Acsl3 Drd1 Lhx6
Cdc37l1 Nln Foxp4 Ypel1 Slitrk1 Cdv3 Ddx60 Meis2 Clasp1 Ppp1r12c Ccng1 Ly86 Spred1 Donson Nap1l3 Cacng1 Pgam2 Spsb3 Cyp4x1 Fem1b Cenpw Cnn3 Vps13a Icam5 Resf1
Cdh2 Mocs3 Kit Slc35a3 Ina Pclo Pdxk Nsf Zdhhc20 Lrrc75b Nexmif Carhsp1 Arf4 Ninj1 Nrbp2 Ormdl1 Pbx1 Itsn1 Lamp5 Igf2bp3 Rap2c Kif26b Lst1 Syn1 Kif21b
Cxxc5 Relch Slc8a1 Map1b Fbxw8 Fblim1 Txnl1 Nudt21 Dock5 Rb1 Srxn1 Synj1 Zcchc7 Washc4 Ntsr1 Stambpl1 Pak3 St8sia2 Elovl6 Ppm1l Plxnd1 Slc12a7 Elp2 Rbm39 Crim1
Scgn Trrap Hsp90b1 Hsp90aa1 Fhl2 Nova2 Reep3 Npepps Tenm1 Entpd4 Spsb4 Gnal Ptpre Vldlr Atf2 Fign Pcdh18 Ston1 Kcnip1 Ophn1 Ncam1 Gpr26 Deptor Glra2 Nup155
Vps29 Eftud2 Usp33 Dach1 Vxn Lrp10 Tafa2 Cetn2 Tlcd4 Cdc50a Gkap1 Cnrip1 Slc25a15 Tcfl5 Gnb1 Mest Mapt Mapk6 Prkra Gabrb2 Cdpf1 Pdpk1 Kiz Stmn2 Pcdha11
Dnajb14 Pgrmc1 Nsd2 Rbpj Enpp3 Dpysl5 Hsph1 Npff Hdac1 Nfib Serpine2 Dpp10 Pou3f4 Tnrc6a Cdh22 Tardbp Celf5 Cilk1 Mxra8 Sub1 Plpp3 Exosc6 Lmo1 Htr1b Unc5d
Gsap Pcdh9 Efr3b Lrrn3 Prkar2b Ergic2 Arhgap21 Apba1 Ido1 Ramp1 Fam241a

Study: GSE9330
